# BRD-A13122391_16-HYDROXYTRIPTOLIDE_MCF7_6.0_h_0.08_um

Organism: Homo sapiens
Source: Harmonizome dataset LINCS L1000 CMAP Signatures of Differentially Expressed Genes for Small Molecules
Set type: small molecule perturbation
Association: gene-small molecule associations by differential expression of gene following small molecule perturbation
Measurement: gene expression by L1000 assay

Increased expression (115):
ITGA4 TSPAN7 VAMP1 GNA15 RARRES2 ACADVL BSG CALD1 GSDMB ADAMTSL3 IGFBP2 EPHX2 ALDH5A1 CNPY3 ANXA4 NEFH ZSCAN18 CLC DDX3Y PCK1 PDCD6 SPRY4 FGFR3 USP9Y NDRG1
SPON1 GPM6A FHL1 OSBPL10 FN1 1060P11.3 LEF1 BBLN CES2 RCBTB2 TIMP3 ATP2C1 COTL1 MAOA CHN2 PLEK2 PRKACB RPS4Y1 WNT5A PPFIBP1 CAPN2 CXCR4 P3H2 PSPH ZDHHC11
MALL AMT PERP NELL2 CCND2 RAMP1 CYP3A5 ST18 NPTX2 PLAT GAS6 SPAG16 TGFB1I1 ITM2C BCAM KCNK3 DNPH1 NMU TNS1 TRIM2 FOXF1 PLA2G2A COL6A2 STON1 LCN2
TMSB15A TSPAN12 ANOS1 FKBP1A GSN EIF1AY DHRS3 COL1A2 NES SEPTIN2 VWA1 TPM2 STEAP1 ZNF83 JAG1 TXNIP EXPH5 KDM5D CAV2 TAGLN AIDA DGKA RGCC RUBCNL ARL4C
SDC2 NEB TMEM158 ITGA6 ALDH1A3 CD44 ADAM9 HLA-DQA1 ATP2A3 CAVIN1 SEPTIN10 POLR2E ALDH3A2 CLIC5 P4HTM

Decreased expression (156):
ADAMTS5, ADNP, AHR, AKR1B10, AMD1, ARID4B, ARL4A, ATP6V0E1, AURKA, B3GNT1, BAG3, BAMBI, BAZ1A, BCL3, BCL7B, CA12, CCND1, CCNF, CDC25A, CDCA4, CDKN1B, CEBPA, CEBPB, CGRRF1, CHD1,
CHD7, CHSY1, CKS2, CLK4, CNOT4, COIL, CXCL14, DBF4, DCLRE1C, DDIT4, DDX28, DNAJA1, DNAJB1, DYRK1A, EFNA1, EGR3, EIF5, ELAPOR1, ELF1, ESR1, FADD, FAM222B, GABPB1, GATA3, GCH1,
GRWD1, GTF2E1, HMOX1, HNRNPA1, HOMER1, HOXA5, HOXC6, HSPA14, HSPH1, IDI1, IER3, IGHD, INSIG1, IRX5, ISG20L2, ITPR1, JADE2, JARID2, JMJD6, KEAP1, KLF10, KPNA2, KRT14, KYNU, LTF,
MAFB, MAPK6, MCL1, MED17, MTF2, MYC, NCK1, NFIL3, NFKBIA, NINJ1, NOP16, NPY1R, NRIP1, NUP153, NUP62, PATZ1, PCDH9, PDGFRL, PDS5B, PER2, PFKFB3, PFN2, PIK3R1, PLAGL2, PLK1,
POLG2, PPIF, RAPGEF2, RARRES1, RBM15, RCHY1, RHOB, RNF111, RPL27A, RPP38, RRS1, SAP30, SCAF8, SCGB2A2, SEC24A, SLC19A2, SLC20A1, SLC30A1, SLC38A2, SMAD3, SOX4, SPDEF, SRSF2, SRSF7, STC2,
SUV39H1, TAF1D, TASOR2, TFAP2B, TFF1, TFPI, TGFBR3, TGIF1, TMEM70, TNC, TNPO1, TOB1, TOB2, TRPS1, TSC22D2, TSKU, TXLNA, UBE2C, USP22, VEZF1, WDR43, WEE1, XBP1, YTHDF3, ZCCHC2,
ZEB2, ZFP36L2, ZMIZ1, ZNF217, ZNF267, ZNF410
